CPC004 HCC515 6H-naproxol-10.0
Homo sapiens, Enrichr library LINCS L1000 Chem Pert

Set type: genes differentially expressed after treatment with a drug or compound
Resource: https://clue.io/

Up-regulated or higher (81):
- ATP6V0A1 (ATPase H+ transporting V0 subunit a1)
- ZNF83 (zinc finger protein 83)
- STEAP1B (STEAP family member 1B)
- IPPK (inositol-pentakisphosphate 2-kinase)
- ENPEP (glutamyl aminopeptidase)
- FGFR4 (fibroblast growth factor receptor 4)
- HTR3A (5-hydroxytryptamine receptor 3A)
- CCDC59 (coiled-coil domain containing 59)
- MAP7D1 (MAP7 domain containing 1)
- KLHL20 (kelch like family member 20)
- AMPD3 (adenosine monophosphate deaminase 3)
- TAF4 (TATA-box binding protein associated factor 4)
- TRIM13 (tripartite motif containing 13)
- PRCP (prolylcarboxypeptidase)
- DDO (D-aspartate oxidase)
- BTBD2 (BTB domain containing 2)
- COL4A3 (collagen type IV alpha 3 chain)
- ZSWIM1 (zinc finger SWIM-type containing 1)
- ZWILCH (zwilch kinetochore protein)
- INPP5B (inositol polyphosphate-5-phosphatase B)
- CAPRIN1 (cell cycle associated protein 1)
- NPHP4 (nephrocystin 4)
- ADGRG1 (adhesion G protein-coupled receptor G1)
- DKFZP434A062 (uncharacterized LOC26102)
- CAST (calpastatin)
- ZNF821 (zinc finger protein 821)
- GFPT2 (glutamine--fructose-6-phosphate transaminase 2)
- ABCD3 (ATP binding cassette subfamily D member 3)
- NQO2 (N-ribosyldihydronicotinamide:quinone dehydrogenase 2)
- ARFIP1 (ARF interacting protein 1)
- ATXN2 (ataxin 2)
- RGS10 (regulator of G protein signaling 10)
- AHCYL2 (adenosylhomocysteinase like 2)
- JAG2 (jagged canonical Notch ligand 2)
- LGI1 (leucine rich glioma inactivated 1)
- IER3 (immediate early response 3)
- LAP3 (leucine aminopeptidase 3)
- BUB1 (BUB1 mitotic checkpoint serine/threonine kinase)
- CYP51A1 (cytochrome P450 family 51 subfamily A member 1)
- SMYD3 (SET and MYND domain containing 3)
- CDKN1B (cyclin dependent kinase inhibitor 1B)
- RELB (RELB proto-oncogene, NF-kB subunit)
- IKBKB (inhibitor of nuclear factor kappa B kinase subunit beta)
- MAU2 (MAU2 sister chromatid cohesion factor)
- SMNDC1 (survival motor neuron domain containing 1)
- KLHL26 (kelch like family member 26)
- DDX3X (DEAD-box helicase 3 X-linked)
- AGPAT5 (1-acylglycerol-3-phosphate O-acyltransferase 5)
- ANK2 (ankyrin 2)
- IFT74 (intraflagellar transport 74)
- BTF3P11 (basic transcription factor 3 pseudogene 11)
- IDH3A (isocitrate dehydrogenase (NAD(+)) 3 catalytic subunit alpha)
- ATP2A3 (ATPase sarcoplasmic/endoplasmic reticulum Ca2+ transporting 3)
- DPT (dermatopontin)
- KCNA3 (potassium voltage-gated channel subfamily A member 3)
- ZWINT (ZW10 interacting kinetochore protein)
- TRPM3 (transient receptor potential cation channel subfamily M member 3)
- PPP1R14B (protein phosphatase 1 regulatory inhibitor subunit 14B)
- NT5DC2 (5'-nucleotidase domain containing 2)
- DOCK2 (dedicator of cytokinesis 2)
- LMO4 (LIM domain only 4)
- ACAA2 (acetyl-CoA acyltransferase 2)
- C11orf71 (chromosome 11 open reading frame 71)
- FFAR2 (free fatty acid receptor 2)
- NRXN2 (neurexin 2)
- AOX1 (aldehyde oxidase 1)
- EPS8L1 (EPS8 signaling adaptor L1)
- EPHX2 (epoxide hydrolase 2)
- TAF6 (TATA-box binding protein associated factor 6)
- GAPDH (glyceraldehyde-3-phosphate dehydrogenase)
- ELK1 (ETS transcription factor ELK1)
- PARD3 (par-3 family cell polarity regulator)
- HNRNPUL2 (heterogeneous nuclear ribonucleoprotein U like 2)
- NPAS2 (neuronal PAS domain protein 2)
- P2RY2 (purinergic receptor P2Y2)
- CIB2 (calcium and integrin binding family member 2)
- PLA2G2E (phospholipase A2 group IIE)
- ZXDB (zinc finger X-linked duplicated B)
- PCM1 (pericentriolar material 1)
- KAT7 (lysine acetyltransferase 7)
- ATXN10 (ataxin 10)

Down-regulated or lower (53):
ZNF839, ZYX, ZNHIT1, IREB2, RPA3, CASKIN2, CARMIL1, ZNF84, BDH2, ZSCAN12, DOCK5, CHD8, EIF6, ZZEF1, CIB2, ZNF93, DNASE1L1, ARHGAP25, CNPPD1, AKR1B1, SZRD1, ZRSR2, BNC2, WWC2, IRF1,
ZPBP, CD86, B3GALT1, PAPPA2, CD69, TFAP2A, ATXN7L1, CD8A, HOMER2, HADHB, FOXG1, SYK, ERLIN1, PACSIN2, ZP2, FASTKD2, DNAI2, ZNRF4, ATP2B3, ARHGEF16, NTRK2, ZSCAN16, CEP68, MIA2, SH3BP5,
ISYNA1, LYRM1, CLU
